Organism: Homo sapiens
Source: Harmonizome dataset Tahoe Therapeutics Tahoe 100M Perturbation Atlas
Set type: drug perturbation
Association: gene-drug perturbation associations by differential expression of gene following drug perturbation
Measurement: gene expression by RNA-seq

Increased expression (100):
IGFBP3, COL6A3, PLOD2, AKAP12, ERRFI1, APP, MAP4K4, ASPH, EGFR, ABL2, FLNB, CCL5, NEDD4L, ELL2, STC1, KPNA4, DGKD, GFPT2, HSPA8, SMAD3, ANO6, UACA, DCBLD2, ANKRD28, ITGA2,
YWHAG, NFE2L1, PRELID2, SMURF2, MXI1, JUN, ACTN1, WWTR1, LPCAT1, DOCK5, MYLK, TSC22D1, TFPI, SPTBN1, PTPRD, CD44, UBAP2L, EMP1, RFX8, NEDD4, DST, SDF4, MYOF, AGPAT5, NCOA7,
LRRTM4, RNF220, SAMD4A, NDRG1, GALNT2, VMP1, KLF7, MORF4L2, DYNC1H1, NONO, CAPN2, MAF, IQGAP3, SERINC1, SPRED2, PALM2AKAP2, CUL4B, NPHP3, E2F7, ABCA1, MLPH, SEPTIN10, C1S, ZBTB38, EIF4H,
CORO1C, DUSP6, DNMBP, MAST4, PLEC, MPP2, FLNA, ARRDC3, ARHGAP5, YEATS2, NPC1, PPFIBP1, KIAA1217, UGGT1, SYNE2, ZC3H12B, BHLHE40, CCDC47, RIMS2, CDCA7L, CEP152, ANKRD36, SEMA4B, AMPD3, FNBP1L

Decreased expression (100):
GAPDH, TMSB10, FTL, VIM, HSP90B1, TPM4, HSPA5, NALF1, PTMA, FN1, RPS6, PDE4D, POTEF, P4HB, RPL35A, PDIA3, SEMA5A, RPLP1, B2M, NLGN1, PGK1, GARS1, MAP1B, PKM, ANKRD11,
KCNMA1, PABPC1, RPS8, SBF2, NUCKS1, HLA-A, MT2A, GRB10, RPL28, LOC112694756, HLA-B, RPLP2, TPI1, RPS19, IGFBP5, ZBTB20, RTN4, GNAS, FNDC3B, LPP, S100A6, RPS13, CALR, AHNAK, CADM1,
HSP90AA1, LRRFIP1, PFN1, ACTG1, TNS3, ZCCHC7, S100A9, SEC61G, ZFAND3, TUBA1B, RPL34, PTK2, PHLDA1, LMNA, ENO2, RPL19, KPNB1, EXT1, LMAN1, GFPT1, VCL, TPT1, RPS23, NAV1, CKAP4,
CBX3, RAB7A, CLMP, EIF4G2, RPL9, ACTN4, TENM3, SOX5, EIF1, RPL27A, IQCJ-SCHIP1, RPL31, HILPDA, HIP1, LGALS1, NAP1L1, FTH1, LYPD6B, RPL23, SDK1, SEPTIN7, UBE2K, RPS21, RNF216, TAX1BP1

Gene list: (R)-Verapamil (hydrochloride)_H4
(R)-Verapamil (hydrochloride) perturbation in H4 cell line (Tahoe Therapeutics)
